Gene set: pempidine-3926
Species: Homo sapiens
Database: Harmonizome dataset CMAP Signatures of Differentially Expressed Genes for Small Molecules
Set type: small molecule perturbation
Association: gene-small molecule associations by differential expression of gene following small molecule perturbation
Measurement: gene expression by microarray

Increased expression (98):
ADGRA2, ADORA1, ALDH2, ALDOB, ANO2, APOBEC3G, ASAP3, ATP11A, B3GNT4, BMP6, BRF1, BTN3A1, C22orf46P, CASP10, CCDC88A, CD5, CD6, CD79B, CFB, CLDN18, CLEC4A, COL7A1, CRHR1, CRISP2, CRY2,
CRYBG2, CSN2, CTSE, CXCR4, DNAJC6, DRD5, DYRK1A, F2RL2, FGF17, FXYD5, FYN, GAL3ST4, GATA2, GH1, GJD2, GPR52, GRIK5, GSTP1, HDAC7, HPGDS, HYAL3, IFIT1, IL1RN, INE1, KIR2DL5A,
KLK13, KRT85, MAP3K13, MEGF6, MINAR1, MMP8, MST1R, MSX2, MTHFR, MYL4, NABP1, NID1, NOX5, NR4A1, NR6A1, NRP1, OCM2, PADI4, PCNX2, PCSK6, PEAK1, PLEKHF1, PML, PPP3R1, PSG1,
PWAR5, RCAN2, REC8, SATB1, SCNN1B, SCUBE3, SH2D3A, SHISAL1, SLC1A7, SLC66A1, SOX2, STUM, TCF20, TFAP2A, TFR2, TGFB3, TNFRSF4, TRAPPC9, TRIM31, UBA6, UBR2, URB1, ZBTB20

Decreased expression (97):
A2M, ABCC2, ACADS, ACP3, ADAM15, AHSP, AKR1B10, AKT2, ANKRD36B, BET1L, BHLHE41, C1QB, CARTPT, CBL, CCNK, CDHR2, CDK18, CDK3, CHKB, CNTFR, CORT, DCAF13, DCBLD2, DGAT1, DGKE,
DLL3, DNAJC28, DPY19L1P1, EMD, EPB41L5, ERN1, ERN2, FKBP10, FLJ22184, GNG7, GTF2A1, H1-3, H1-4, H3C8, H4C3, HIVEP3, HOXA4, HOXC5, ITPKB, KCNK12, KLHL28, KRT15, KYAT1, LDAF1, MBNL3,
MDM4, MED18, MGC12488, MIS18BP1, MOB3B, NEK11, NKAIN1, NME5, NOCT, PARD6B, PDE12, PDK1, POLR2J4, PPP1R9A, PRKAB2, PRPH, PRR14L, PSG4, PYHIN1, QPCTL, RASSF8, RIBC2, RND1, RSRC1, SCRN3,
SLC44A1, SLC47A1, SLC9A2, SMIM14, SPIN1, SRD5A3, STMN3, SUV39H2, TAB1, TAF13, TANC2, TEAD1, TGFBR1, TMLHE, TSC22D4, UBQLN4, VEGFB, ZNF230, ZNF37BP, ZNF669, ZNF682, ZSWIM1
